# Cytarabine (hydrochloride)_A549

Organism: Homo sapiens
Source: Harmonizome dataset Tahoe Therapeutics Tahoe 100M Perturbation Atlas
Set type: drug perturbation
Association: gene-drug perturbation associations by differential expression of gene following drug perturbation
Measurement: gene expression by RNA-seq

Cytarabine (hydrochloride) perturbation in A549 cell line (Tahoe Therapeutics)

Increased expression (100):
MDM2 ABTB2 PTPRJ DDB2 PPM1D TNFRSF10B FBXO22 MON2 GOLGA4 FDXR COL7A1 SEPTIN9 BTBD10 CEP95 CSNK1G1 ADAM17 ASCC3 NFAT5 SLC41A2 VPS13C RALGAPB XPC RBMS3 PTBP3 WDR43
STAT3 MAST4 RRM2B STOM KCNMA1 TBK1 DGKD ABCC2 ESYT2 DERA MORC4 CASK HELZ RB1CC1 ROBO1 RNF213 CCNL1 B4GALT1 KIAA1217 DRAM1 NAMPT C3 ELOVL7 BCL2L1 LARGE1
CYFIP2 TNFRSF10D REV3L ABTB3 TM7SF3 UBA6 PSME4 HERC1 NEDD4L PVR PPFIBP1 RARS1 NRIP1 EEF1A1 PTGS2 MYO6 ETNK1 THSD1 SOD2 ITSN2 CEP85L ATP13A3 NRCAM BBC3 TBC1D22A
CDPF1 YEATS2 GBE1 SP3 NBAS VEZT CALD1 ARTN KDM6A DENND4A KDM7A LRMDA ADAR PLAU AKT3 BTAF1 OSBPL3 KIRREL1 ARL5B IRAK2 TANC1 PPP1R15B TMEM131 DMXL2 SDC4

Decreased expression (100):
- AKAP12 (A-kinase anchoring protein 12)
- TMSB10 (thymosin beta 10)
- GAPDH (glyceraldehyde-3-phosphate dehydrogenase)
- VIM (vimentin)
- MT2A (metallothionein 2A)
- UBC (ubiquitin C)
- ANXA2 (annexin A2)
- FTL (ferritin light chain)
- RPS27A (ribosomal protein S27a)
- TM4SF1 (transmembrane 4 L six family member 1)
- TOP2A (DNA topoisomerase II alpha)
- ASPH (aspartate beta-hydroxylase)
- NDRG1 (N-myc downstream regulated 1)
- MT1X (metallothionein 1X)
- EFNA5 (ephrin A5)
- HSP90AB1 (heat shock protein 90 alpha family class B member 1)
- PDE10A (phosphodiesterase 10A)
- PKM (pyruvate kinase M1/2)
- THSD4 (thrombospondin type 1 domain containing 4)
- ARL6IP1 (ARL6 interacting reticulophagy regulator 1)
- RPL23 (ribosomal protein L23)
- PITPNC1 (phosphatidylinositol transfer protein cytoplasmic 1)
- PDE4D (phosphodiesterase 4D)
- EIF1 (eukaryotic translation initiation factor 1)
- PLOD2 (procollagen-lysine,2-oxoglutarate 5-dioxygenase 2)
- RPLP1 (ribosomal protein lateral stalk subunit P1)
- PTMA (prothymosin alpha)
- GPRC5A (G protein-coupled receptor class C group 5 member A)
- HSP90B1 (heat shock protein 90 beta family member 1)
- RPS19 (ribosomal protein S19)
- IGFBP3 (insulin like growth factor binding protein 3)
- MAML3 (mastermind like transcriptional coactivator 3)
- SLC35F3 (solute carrier family 35 member F3)
- PHLDB2 (pleckstrin homology like domain family B member 2)
- LDHA (lactate dehydrogenase A)
- EEF2 (eukaryotic translation elongation factor 2)
- ITGB1 (integrin subunit beta 1)
- STC1 (stanniocalcin 1)
- EHBP1 (EH domain binding protein 1)
- AHNAK (AHNAK nucleoprotein)
- RPS6 (ribosomal protein S6)
- IGFBP4 (insulin like growth factor binding protein 4)
- KYNU (kynureninase)
- EIF4A1 (eukaryotic translation initiation factor 4A1)
- FAM107B (family with sequence similarity 107 member B)
- DOCK5 (dedicator of cytokinesis 5)
- RPS24 (ribosomal protein S24)
- RPS16 (ribosomal protein S16)
- FLNB (filamin B)
- RPS3 (ribosomal protein S3)
- MKI67 (marker of proliferation Ki-67)
- ENO1 (enolase 1)
- TPT1 (tumor protein, translationally-controlled 1)
- ZSWIM6 (zinc finger SWIM-type containing 6)
- KRT81 (keratin 81)
- SLC38A2 (solute carrier family 38 member 2)
- ERRFI1 (ERBB receptor feedback inhibitor 1)
- MCL1 (MCL1 apoptosis regulator, BCL2 family member)
- RPL26 (ribosomal protein L26)
- EGFR (epidermal growth factor receptor)
- NAP1L1 (nucleosome assembly protein 1 like 1)
- TBC1D8 (TBC1 domain family member 8)
- GRB10 (growth factor receptor bound protein 10)
- RPL28 (ribosomal protein L28)
- NPM1 (nucleophosmin 1)
- HMGA2 (high mobility group AT-hook 2)
- S100A6 (S100 calcium binding protein A6)
- CENPF (centromere protein F)
- S100A10 (S100 calcium binding protein A10)
- RPL8 (ribosomal protein L8)
- HNRNPA2B1 (heterogeneous nuclear ribonucleoprotein A2/B1)
- RPL12 (ribosomal protein L12)
- ACTN4 (actinin alpha 4)
- TPM1 (tropomyosin 1)
- RPL19 (ribosomal protein L19)
- LRRFIP1 (LRR binding FLII interacting protein 1)
- TXNRD1 (thioredoxin reductase 1)
- DCBLD2 (discoidin, CUB and LCCL domain containing 2)
- RPL37A (ribosomal protein L37a)
- CALM2 (calmodulin 2)
- RPL31 (ribosomal protein L31)
- BASP1 (brain abundant membrane attached signal protein 1)
- HSPA5 (heat shock protein family A (Hsp70) member 5)
- UACA (uveal autoantigen with coiled-coil domains and ankyrin repeats)
- RPS8 (ribosomal protein S8)
- VCL (vinculin)
- ATP1B1 (ATPase Na+/K+ transporting subunit beta 1)
- CD55 (CD55 molecule (Cromer blood group))
- RPS13 (ribosomal protein S13)
- RPLP2 (ribosomal protein lateral stalk subunit P2)
- OSMR (oncostatin M receptor)
- ITGA2 (integrin subunit alpha 2)
- IMMP2L (inner mitochondrial membrane peptidase subunit 2)
- BTG1 (BTG anti-proliferation factor 1)
- NUCKS1 (nuclear casein kinase and cyclin dependent kinase substrate 1)
- PRKCA (protein kinase C alpha)
- CANX (calnexin)
- RACK1 (receptor for activated C kinase 1)
- RPS23 (ribosomal protein S23)
- RPL32 (ribosomal protein L32)
